Set: CRCGN016_MCF10A.WT.HP_24H:K09
Species: Homo sapiens
Database: Harmonizome dataset Carcinogenome Chemical Perturbation Carcinogenicity Signatures
Description: trichostatin-a 1.11 um perturbation at 24 h in MCF10A.WT.HP (Carcinogenome)
Set type: small molecule perturbation
Association: gene-small molecule perturbation associations by differential expression of gene following small molecule perturbation
Measurement: gene expression by L1000 assay

Increased expression (1000):
RAP1GAP, DYRK3, WFS1, DNM1, FOXO4, HMOX1, ST3GAL5, MCOLN1, ALDOC, PLA2G15, SKIC2, GAA, FGFR4, STXBP1, POLD4, PTPN1, PHKG2, INSIG1, CDPF1, TIMP2, RMC1, TMEM50A, YIPF1, VPS11, CLBA1,
ABCF3, CASP9, ALAS1, GNAI2, IGFBP3, SSBP2, GOLGA7, UBE4A, TCFL5, STAT3, MYL9, CDK5, NOSIP, SPAG4, GET1, KCTD5, IGF2R, HDAC5, RTF2, ACAD10, CLEC16A, GABARAPL2, AAMDC, NUCB2, APBB3,
RBKS, ROGDI, USP20, CEMIP2, IDUA, ABCB6, SQSTM1, CALCOCO1, DNAJB1, PRAF2, FIG4, PIK3R3, SETD3, FYN, BNIP3L, RAB3A, CDKN1C, TUBB4A, AGBL5, VPS8, NPC1, SPSB3, ATG2A, PGAP6, RUNX3,
NFS1, PGPEP1, NIT1, RING1, KPTN, GOLGB1, WDR19, IZUMO4, TESK2, FAM117A, DFFA, TUBB2B, LDHC, HADHB, HECTD3, PLD3, TRIM62, KLHL21, OCEL1, STX1A, ID2, ARSA, HBA1, GMCL1, RAB4B,
WHRN, ASAP3, ABCA7, CTSA, NFIL3, SEPHS2, H2BC21, KCTD13, HMG20B, NXPH4, TTLL1, CLTCL1, LCMT1, PIGT, AKR7A2, HECTD4, CCDC92, COG4, PBXIP1, ARFIP2, ANO10, DKKL1, DHX16, ATP1B1, SEMA4F,
MTOR, MAST3, INTS3, ABCG1, POLG2, PRSS23, PHC1, SERPINE1, CDK5RAP3, KIF5C, MMP1, CYB5R1, VIPAS39, WDTC1, KIF3B, TSC2, RTN2, MSH5, PCBP3, SLC25A4, STAT1, TSNAXIP1, DNAJB2, CCDC28A, TCTN1,
LGMN, CIB2, APLP1, GCC1, CSRNP2, BPHL, KIAA0513, SH3BP5, CMTR1, TBC1D17, TM7SF2, STX5, CYB5R5, ENAH, MAP3K3, DNAH3, BPGM, PFKFB2, HERC1, TECPR2, CHMP2A, HABP4, CATSPER2, S100PBP, PDE6D,
ADGRL1, GRN, SLC8B1, ZCWPW1, KDM5A, CARMIL1, DNAL4, EFNA3, ACAA1, PPP2R5B, PPFIA3, SMYD3, MYLK, SDF2, SNAP29, MARCHF3, TKTL1, PINK1, CLDN9, MOSPD3, CTSF, HCFC1R1, NAA11, MARK4, PI4KA,
PACS2, RRAGD, ABCB9, CST8, TNRC6B, ZER1, SMPD1, ADRA2C, ACAD8, DHRS2, WIPI1, HSD3B2, STUB1, SLC25A44, SIK2, SERPINI1, TUBG2, THEMIS2, LSM14B, FDXR, BBS9, ASCL3, RUBCN, TMEM132A, WIPI2,
MAPRE3, HINFP, GRAP2, HAGH, FBXO2, EXTL2, HPCAL4, RASGRP2, NME5, TLE6, GDI1, RUNDC3A, TSPY2, PLA2G6, MARCHF2, MAPRE2, ASMTL, MKNK1, PAIP2B, INHA, CHGA, CADM1, TEX2, MAPK8IP2, PTPRT,
CCS, CHKA, CPEB1, CEBPA, MAPK3, DCTN1, IFI6, ACLY, MAP1LC3B, TMEM59, VCY1B, TTLL3, RAD17, RAB6B, MARF1, STIMATE, GCC2, LIN37, UBR7, ULK1, SLC9A5, NME3, MGST3, CRYZL1, MEGF8,
KCNK3, PLPPR2, HDAC3, HLTF, RRAGC, KIFAP3, TBX21, GSTA3, ADCYAP1, CHI3L2, GALNT10, SENP2, FAM50A, TBC1D10C, KIF17, NQO2, ABHD8, SPG11, MAGEB2, PRAMEF13, OSBPL9, PZP, KYAT1, TMEM59L, CD3E,
LSR, CD101, ZMIZ1, ALDH2, GNB5, P3H1, TRAPPC14, HIP1R, STIM1, EPHX1, MROH7, APOA4, PHKA2, ITGAX, COG2, BICRA, GCDH, ABHD6, ISG15, EFHC1, DMPK, TSHZ2, MKS1, EPB41L2, ZNF446,
FAH, EP300, SIPA1, SCPEP1, UBE2L6, MMP24OS, SNAI1, LZTR1, RAB26, VPS35, SEC14L5, SARAF, SCGN, RRAGA, SLC25A20, C2CD3, KLHDC10, SYN1, PIGG, ZFAND3, PCSK1, AKAP3, SYP, PDZD7, MAOB,
BSDC1, NRDC, TDRKH, RPS6KC1, SMARCD3, ASB6, IFT27, PEG10, RNF40, CDIPT, IFT52, MTCL1, RHCE, GLRX, SLC9A3, NME7, SYNGR3, UNC5B, BAG6, PWWP3A, GPR137B, PPOX, PRKCQ, INSR, DNAI4,
APPL2, IFT81, EIF2D, ROM1, RNF103, SAP25, TTBK2, ATG4B, FAM174B, SNIP1, DAAM2, CCDC30, OSBPL2, CETN1, TMUB2, NIPSNAP1, HSD17B8, LIN7B, FXYD7, NELFE, DNAJC4, TMEM74B, GPATCH8, UBN1, WDR45B,
MYLIP, MMAB, CSPP1, RNF122, NFKBIL1, ALX3, YIPF3, SLC22A17, SGSM3, PRAMEF12, RNF114, MACO1, TRAK2, ALDH6A1, SMIM29, INTS11, LRPAP1, OTUB2, SEMA6A, EMC3, KCND1, DDX24, KCTD17, PRAME, DHX40,
BBS1, TRAFD1, UBTD1, ARL17B, OBP2A, AHCYL1, COMMD9, COLQ, PIGQ, OGDHL, CEP104, MUTYH, SZT2, KCNH2, PIP5K1C, DYRK1B, RNF5, P4HA2, MMUT, VSIG2, H2AC6, ARHGAP33, COX7A2L, MOCS1, TRIM52,
TNFRSF13B, DZIP3, WHR1, AMHR2, JARID2, PAOX, WFDC1, NPHP4, CBX7, SPATA2, TBX4, NCOA1, PKD1, RND1, GSTM4, GDPD5, GTF2B, ETNK2, WIPF2, ARMCX2, SLC6A16, LRRC36, EFR3B, IFT20, TRIM3,
MAPK8IP3, ACSBG1, FXYD2, GNA12, VAMP7, PPP1R16B, DCAF13, TCP11, MC1R, YPEL5, GNG7, NDRG3, ZBTB44, TNFSF9, FARP2, AGER, SIN3B, GNAZ, SYN3, CRELD1, PRSS53, IL11RA, SLC2A6, PLXNB3, AQP2,
DALRD3, MXD4, KDM6B, KIAA0319L, ZFR2, ACTL7B, MCF2, TAF1C, MAN1A1, MPC1, GALT, KIFC3, MICU1, ATP6V1D, QPCTL, GSTA1, AGFG2, KLK14, DGCR2, ACBD4, TRIM23, PCDH17, DLGAP4, WDR26, SMARCA1,
PEPD, CTIF, CDR2L, PPME1, SSBP3, SIPA1L1, COL1A1, POM121, CA6, GSTM3, ZNF277, SNN, PRKCZ, KIR3DL3, ADA, CD244, TCEA2, G6PC2, CLCN7, PDK2, SNTA1, TEX14, PORCN, TMCC2, OGFOD2,
SH2B1, VAMP1, C6orf89, TMEM53, TULP2, INPP5K, EFCAB6, ZNF324, METRN, CD163L1, FAT1, WASHC5, MAPK8IP1, ERI3, MS4A5, SHARPIN, PLXND1, HRH2, GALNS, RBMY1J, TK2, SPTBN5, CLCN6, NSF, CACNA1B,
KATNIP, DHX58, NR4A3, COL21A1, SPATA7, SFTPA2, CANT1, WDR25, CCDC57, PSENEN, SCAMP5, RRAS, RASL11B, CST4, ITM2C, CCDC87, APBB1, TBC1D19, GAGE8, AP1B1, RARA, ASIC4, MAN2B2, NPRL2, PTPRN,
ICAM4, KIAA0319, OLR1, ZFP36, TMEM8B, MPPED1, ATF3, IL11, FGFR1, RER1, GAL3ST4, VKORC1, FRAT1, HRH3, MTMR14, PHF24, PTTG1IP, UNC13A, DHCR7, BUD31, CST2, SEZ6L2, TRIM45, RAPGEF6, DLX4,
RABGEF1, PFKFB4, MAGEC1, METTL22, CEP72, ACSBG2, CHST1, MNX1, CYTH4, AP5Z1, EIF4A2, FUZ, RIOK3, STAT2, LAMC3, ANTXR1, USP8, BTG1, NR5A1, BBOF1, TPST2, ATP6V1E1, DIABLO, DNASE2B, DZANK1,
NALF1, CPT2, PRM2, C4A, SEC22B, FAM50B, CHRNG, DOK7, NTAN1, KCTD2, FAM90A1, REPS2, DAB2, HMGCL, CYP11B2, SLC35E2B, SEPTIN6, CALCOCO2, GSDMB, DHX57, SOCS4, TSGA10, KDM5B, ARAP1, TMEM127,
INSL4, CTF1, SHBG, PLCG2, CHMP1B, SPATA2L, TUFT1, PHF7, ATP6V0A1, FAF1, PSG2, DDX25, PIEZO2, PCSK1N, RASA4, CUL7, GBA1, PSMD2, SHCBP1L, PLEKHO2, KIAA1614, FECH, CFAP44, EGLN3, FBXO46,
GOLGA3, KLHDC4, NDOR1, ESS2, GNS, ARSF, BABAM2, CEP131, RGN, ZNF550, EPPK1, CYP17A1, CNPY4, MEAF6, NADSYN1, APH1B, SSTR3, PJA2, CYB5R3, ADGRB1, UPK1A, DYNC2I1, LOC124900388, CHST12, IQSEC2,
GDAP2, PEX7, ZDHHC14, TOM1, FAM8A1, RHOT2, MED13L, HAND2, CDK11A, KLHL26, FCHO1, WDR7, ZBTB48, UNKL, AQP5, AMN, NFKBIE, SLC8A2, SMR3A, MAP7, ULBP1, GJB1, ABCC10, CSF1R, TBPL1,
ARHGEF18, PMM1, SPANXB1, NISCH, OR10H3, MIDEAS, CCIN, STX7, N4BP3, JUND, RNF31, ZNRF4, RFX3, OPLAH, SRP14, SS18L1, SPINK2, HERPUD1, KATNB1, CYP11A1, MRNIP, SLC7A9, SLC17A7, CBX4, CUTA,
ZNF654, TAOK2, BBS4, AFF3, CACNA2D2, SLC2A11, GID4, TMEM135, ZNF660-ZNF197, NPC1L1, GNGT2, GADD45B, SULT4A1, ADAM21, DUSP10, FAXDC2, ADAM11, MYL10, SULT1C4, SETD1A, TTLL10, ARVCF, ELOB, NTSR2, CCL3L3,
NTRK1, RGL2, KRT86, GRIN2C, AKR7A3, CDADC1, CNNM2, DENND5B, FSCN3, ACTR5, DNAAF8, CCNA1, GTPBP2, OR7C2, LOC102723713, EPHB1, SDK2, ZC2HC1A, DDTL, WDR47, ALPG, NXF2B, RB1CC1, PSMD4, KCNA10,
GLI1, THRA, ABCA1, DNAJC6, NKIRAS2, IFT38, ELAVL3, FBLN2, MOGAT3, ZNF331, HCN2, SYT13, PCMTD2, NDRG1, NR0B2, AKAP4, PKLR, CEND1, PPT2, POLR2J3, YJU2B, VPS9D1, CHGB, DYNLT3, CYLD,
SERTAD3, KCNJ10, HOMER2, CEP164, KLK1, SLC26A6, TMCO6, PALM, ITIH4, VPS41, PAX7, CRYGD, SH3PXD2A, NEK11, NTNG2, IRF9, TTLL7, ARL3, RNF34, NOCT, TP53BP1, ATP7B, FAM246A, CYP21A2, PSME1,
TTC38, GRM6, PIGV, ENGASE, GDF9, WNT11, DAZL, H6PD, S100A4, GABARAPL1, FASLG, ARID5B, CEP250, BSCL2, TXNRD1, TSC1, PAFAH2, SLC6A13, KLRF1, TLN2, PHF1, H1-2, SLC28A1, ERCC4, CYP46A1,
SYNGR1, HTRA2, ATP6V1B1, CRYGA, RAB5B, CACNG2, RSU1, CKB, XYLT1, KISS1, NECAB2, SDC3, CRAT, TCF15, PPP6R1, DMWD, LMF1, BNIP3, KHDRBS2, NYX, CARD9, HTN1, PHF20L1, ELMO2, PIK3C3,
MAP3K12, C4BPB, HUNK, KLHL27, GARRE1, BIN2, ZNF224, OR2F1, ICAM5, NCALD, KHDC4, CALU, ANAPC2, VPS13B, BSN, ZNF671, SNPH, DDX27, MALT1, CD55, GPR176, RGS10, KEL, DNAAF11, MYH9,
GAPDHS, GNAT2, TOM1L2, RSRP1, PLEKHM2, MC4R, HTR6, RAB11FIP5, C2CD2L, KIF3C, GLO1, MSI1, CACNA1H, ABCD1, RECK, SYNGR4, TAC3, RUSF1, AKR1A1, ATP6AP2, HIVEP3, PARP6, CTNNBIP1, CDK5R2, ZNF212,
BPY2B, PPIL2, GLT8D2, GPR37L1, ZNF260, DNAI1, VASH2, OSBPL7, ACOT8, CA8, PPP1R11, LINC02210-CRHR1, TMPRSS15, SIX2, CTSW, RET, VPS45, WDR44, FOXJ3, BMPR2, MBD1, TPSD1, KRT12, CEMIP, SKIC3

Decreased expression (1000):
DCK, BASP1, C1QBP, AURKB, CDC20, KIF14, PLK1, UBE2C, PCBD1, ADI1, MYC, POLE2, CCNA2, DERA, MAD2L1, STAP2, BIRC5, CDK1, KIF4A, AURKA, CDC25B, FABP5, KIF20A, KEAP1, FOXM1,
KIF11, HMMR, CDCA3, DEPDC1, ASPM, ZWINT, SPC25, DLGAP5, CHEK1, TMEM109, TUBB6, PBK, HMGB2, CENPA, CKS1B, ELOVL6, CDK4, MCM3, SUV39H1, STMN1, PIMREG, NDC80, FBXO5, ISOC1, LPGAT1,
TTK, ANP32B, SLC35F2, HJURP, KIF23, DDIT4, EXOSC8, DEK, KRT14, MSRA, TRIP13, SHCBP1, MYBL2, NCAPH, GINS2, SMAGP, CDCA8, PGM1, CCNB1, ATF5, SORBS3, TPX2, FGFBP1, KIF18B, PSMB8,
DNAJC9, TEX10, CCNB2, CD320, PCNA, LBR, OIP5, NUSAP1, PLP2, PSRC1, CEP55, MRPL12, SQOR, IRAK1, TSEN2, DTYMK, PFN1, IMP4, RACGAP1, PSMG1, HNRNPM, MKI67, BLCAP, LMNB1, NUP85,
TOP2A, GINS1, HMGB1, HSPD1, TMPO, NUDT15, ECT2, TIMM9, PRC1, BORA, S100A6, POLA2, TIPIN, SYPL1, MAK16, GAR1, SPAG7, MAPK13, TLCD3A, MRPL23, HNRNPA2B1, KIF18A, PDSS1, CDKN3, HNRNPAB,
CLN6, MZT2B, NUP54, ERCC6L, NOP16, DCTD, BID, MZT2A, NSMAF, VBP1, FEN1, TCERG1, NFKBIA, CENPM, TSPAN4, PUF60, PSMB6, CBR3, MRPL58, TACC3, TK1, FXN, MCM7, MELK, MRPS2,
LSM5, H2AZ1, FANCI, MCM10, NETO2, FOSL1, CENPN, RPN1, PMF1-BGLAP, GOLT1B, DBF4, SMC4, CNDP2, ITGAE, KIF15, RAB25, ACOD1, PUS1, BARD1, SREK1, MRTO4, NCAPG, MINDY1, SMNDC1, ARPP19,
ACOT9, CAB39, YKT6, MORC3, GTSE1, WDR43, TROAP, MCM5, PTTG1, DNAJC5, CHEK2, PYGL, ABCE1, PPRC1, TIMM13, SRSF3, HSPE1, POLE3, GINS3, RYR1, PSMC6, ADH5, NEK2, NCAPD2, RFX7,
HMGN2, TP53, RRM2, HNRNPF, FERMT1, FASN, NEIL3, MRPL3, AIMP1, IGFBP6, TRA2B, RFC3, KRT5, CKS2, SNRPA1, SNRPA, ANXA1, YEATS4, RAN, SRMS, EMC6, ENOPH1, SINHCAF, JADE2, NAT10,
FIRRM, XPO1, DDX39A, RAD51AP1, CKAP2, CTSL, INPP4B, IARS1, SNRPE, ANP32E, SELENOT, HMGN1, NOL8, PTGES3, STAG2, MRPS7, TTC19, SRSF2, TMOD3, PCLAF, PUM3, PFAS, BANF1, MRPL24, NDUFB2,
SUCLG2, MRPS16, GNL3, CENPE, CTDNEP1, AKAP8, VRK1, SPRY2, RBL1, DKC1, CDT1, HNRNPA3, HRAS, PLK4, BAZ1A, TRMT5, PPP1R14B, IRX4, POMK, PSMD14, NCAPG2, GADD45GIP1, SPAG5, EIF4E, ITPA,
SPDL1, EIF5, ELP5, HAUS7, RAD23B, MBNL1, NME1, PARPBP, MSN, TMX1, DTL, ESRP2, TRIM22, MTPAP, DPH2, MGST2, PRPF38B, DAZAP1, CNOT9, BRCA1, TWF1, CDC45, BMAL2, CBFB, MICALL1,
TEAD4, ASF1B, LOC102724594, MCRS1, MRPL15, GLOD4, ARHGAP11A, SYNCRIP, SESN1, CCDC59, PALB2, MPDU1, PHF2, NMI, HNRNPH3, NDC1, SNX5, SDAD1, METTL1, PSMA3, WDR12, TMEM267, GEMIN4, ELAC2, SLC35D2,
DNMT1, ATIC, C1GALT1C1, NIP7, RAD51, GSTO1, TMED1, TMEM243, MIS18A, ZCCHC10, TIMCC, MCM9, THUMPD2, IFRD2, ELOF1, STX17, KIFC1, DUT, AIMP2, WDR74, ARHGEF5, ORC6, MCM6, ST20-MTHFS, PGAM4,
EOGT, TM9SF3, G3BP1, PPP2R2A, PLEKHJ1, SNRPB, CTCF, YARS2, XPO4, CLPX, LSM7, IL1A, RRAS2, MRPL19, PTMA, COQ2, MANEA, EFHD2, GMFB, ENTPD6, RRS1, HMGA2, GTPBP8, WDR82, ARHGDIB,
GGCT, ACOT2, GJB5, UCHL5, PLSCR3, TRMT11, SOAT2, MYO5C, UBE2D3, BRIX1, FLOT2, SNRPG, SPRR1A, HMGN4, ADORA2B, SNRPF, UQCR10, PTBP1, CDC25A, STAT6, DCTPP1, CNBP, HNRNPDL, UFM1, DHFR,
PSMA4, HSPA8, MPZL2, ALDH3A1, RBMS1, PLSCR1, SSB, RBMX, IFITM3, ECHDC1, LOC128966597, H2AX, CDC42SE1, NIT2, NEK3, SRSF7, KANK1, TMEM33, DSN1, CBX5, NDUFAF4, AK6, LSM3, SKA1, GUF1,
PLOD3, MRPL17, FIS1, PHF11, MAPKAPK5, SPTLC1, NSD2, PARP2, RPL39L, KRT13, PRDX4, TDP1, NUDT1, SEPHS1, ALG5, IPO7, PPP1R8, SIGMAR1, ST6GALNAC2, RBM14-RBM4, APOBEC3A_B, DCPS, NXT1, EPCAM, KRT15,
RIOX2, POLR2D, MGMT, SMN2, MST1R, MED28, CTPS2, RMI1, TSKU, PTPN9, IFI16, NHP2, HACD3, NFKB1, HSPH1, PAGR1, POLK, POLR3E, FHL2, TMSB15C, COA3, SCRN1, HOMER3, CENPX, CEBPG,
PAICS, ANXA3, SPRR1B, TSPO, VRK2, PA2G4, TMSB4X, CENPU, BCS1L, URGCP, PDGFA, MTHFD1, RRP7A, RRM1, PRMT1, AVEN, HIPK3, MYH2, CYCS, HDGFL3, MTHFD2L, UCK2, TUBGCP4, GPSM2, ZMYND11,
HDAC2, ANAPC1, INPP1, RAB33B, KBTBD2, UGP2, MRPL39, RRN3, HNRNPD, PRMT5, REV1, RFWD3, TXNDC15, DDX56, SET, TRIP6, GPR87, CNIH4, SPRR3, KRT6A, SLC3A2, NRIP1, ARHGDIA, ATAD2, PFDN2,
EXO1, TBC1D2, WDR77, YWHAH, REEP5, ZWILCH, PROSER1, UGGT1, HOXA10-HOXA9, EMG1, XIAP, ST14, GFUS, WDHD1, LIN7C, CDC6, HOXA10, FAM216A, PCF11, HLA-DRB4, WEE1, RPS6KA4, BCLAF1, PMM2, DNAJC2,
SLC25A2, YME1L1, SNRPB2, TSPAN14, ABT1, CDK6, IL1RN, AUNIP, SNRNP40, HNRNPK, RPIA, MYDGF, PTBP3, MAPK1IP1L, RBX1, TNNI2, CCT4, TPBG, TUBGCP3, SRPRB, CDC123, MRPL35, RCC1, GTPBP6, MMADHC,
SPPL2A, EIF4A1, CMAS, MAIP1, ZNF274, POGK, TIMM10, DSG3, TRIM28, CNTRL, GGH, DONSON, SFRP1, SMC5, ASAP2, ADAMTS3, MRPL4, MAP4K4, MYL2, PSMA1, S100A8, TFDP1, TIMELESS, ERAP2, S100A2,
ERLIN1, PLEK2, POMP, CSTA, SLC5A6, MAGOHB, RAB27A, CLDN7, ZNF207, GDF15, SLC25A13, YAF2, SP3, BNC1, SMYD2, UBQLN2, RAI1, YJU2, TOPORS, PTPRZ1, REEP4, LAMP5, GMPPB, KCTD9, APIP,
NMU, USP1, GABPA, PUS7L, IVL, NOP56, PRRG4, DDB2, SMPD4, HMGB3, LAD1, AEN, RANGRF, GART, MYBBP1A, CBX3, PRR15L, CD81, PES1, MACROH2A2, NUP37, NOL11, RPL36AL, MOB4, PKP3,
CDC25C, LANCL2, POLD1, LSM6, CAPZA1, LSM12, CHAF1A, MARCHF7, CTPS1, ADGRA3, SLC25A32, EFEMP1, MAT2B, XRCC5, DUSP11, BUB1, B4GAT1, CENPF, ANP32A, CTSC, TIMM23, PPP4R1, NOP14, DCAF17, MYH6,
UTP20, ABITRAM, LOC124905557, GEMIN2, HOXA1, GMNN, PRR11, CRYBG1, PITPNB, EIF4G1, RCC1L, MYOT, FXYD3, SPARCL1, SOX15, MOGAT1, DDX28, ERO1A, PTPN13, CSRP3, MT1H, RPP38, HAT1, SERPINB13, TOMM22,
TMEM11, AHSA1, PTS, SIAH2, FBXO7, MIS12, PTPN18, MED21, ANXA7, LARP7, CCT5, GPN1, MT1E, ZFP37, ARMCX5, NAA16, HERC6, NNT, PHOSPHO2-KLHL23, XPNPEP1, RABEPK, ANXA2, ZFP30, TFAM, CBLL1,
IL4R, S100A10, NEMP1, TMA16, CCT3, ICOS, CCL19, PUDP, SLC1A3, TRIB3, FAM174C, LRRC41, NOC3L, TRAF4, COL4A1, SFXN1, RPAP3, VAV3, CCND2, MCMBP, PRPS2, SRSF4, MSL2, F8A2, UXT,
DSC3, CCT6A, HSPB1, SMARCB1, ARHGAP15, NT5E, COX10, AK8, TACC2, PTER, BCAP29, BRCC3, PAK1IP1, LARP4, PTPN3, CTDSP1, CDCA4, PPP2R1A, NPR2, MOK, TIMM8B, SLC39A1, RIN2, DNA2, SLN,
AMMECR1, SRSF10, DARS1, SHMT2, KPNA3, INAVA, PNO1, NCKAP1, PRCC, FPGS, TP53RK, CUL5, CSE1L, CHAF1B, TIMM44, TSSC4, USP3, CSTF2, ERH, ENTR1, HSPA14, TMED5, MED4, EIF6, SLC25A15,
GDI2, UQCRFS1, PDGFC, PDLIM2, VAMP8, FKBP11, HACD2, EWSR1, FUT3, DDX18, TCOF1, PMS1, MRPL11, TMEM177, CMTM6, STIL, COL4A2, OAT, HNRNPR, SLC25A24, DNM1L, REXO4, ARPC1B, PON2, BCHE,
RGS20, MATR3, METTL4, RCN1, TPM3, ZNF106, TLK1, MRPL9, SSNA1, NUCKS1, LSM8, TMEM126B, HADH, MRPS35, ARPC5L, EPB41L4B, CCND1, CSTF3, FAM111A, OVOL2, SPCS3, CASP6, EHF, KIF5B, LSM2,
CUL1, FAIM, MCTS1, MDFIC, BLOC1S1, GTF3A, ZBED2, LCMT2, ARMC6, TRMO, MRPL42, FBL, RFC5, VPREB3, PUS7, ID1, UBE2S, PTPN20, CACYBP, UBA6, SLC35B1, PLS1, HIRIP3, HMGA1, HMBS,
ZDHHC24, LRIG1, TUBGCP5, GABPB1, CD58, MYL1, RAI14, GNA15, SVIL, POLR2H, PUM2, SPINK5, SSRP1, RGS2, SERPINH1, SLC27A2, CYREN, IFNGR2, MYL11, SH2D4A, COL17A1, RNPEP, CAPN2, E2F8, TAX1BP3,
PLS3, TGDS, MT1G, NOLC1, CLDN1, MT1X, GPRC5A, SENP6, NPM3, RAD51C, POLR3K, GNG10, SAP30, ZNF107, ASCC3, ATAD2B, CRLF3, CLPP, FNBP4, MMP14, TMEM87A, RBM7, DPAGT1, PPP1CB, SRP9,
TMPRSS11E, CHTOP, TVP23B, CCT7, LAMB3, RBBP8, RAB27B, WTAP, YWHAE, SNRPD3, ELMO3, ZNF551, CDV3, UMPS, RXYLT1, COX6A2, SLC7A1, NCS1, KLK10, NPM1, NOAZFP, TGIF1, RNASEH2A, DUOX1, HLA-DRB3,
PRMT3, ECPAS, AP1AR, TSR1, LSM4, LY6E, TPK1, S100A14, APOBEC3C, TFCP2L1, MPRIP, UPF2, STOML2, DEAF1, NOP10, ARFGAP2, RPE, WDR18, KLHL41, KLF5, UPP1, C2CD2, HEATR3, CAND1, TTC27,
ESRP1, PSMG2, RIOX1, NME2, PRKX, MYO19, HLF, FASTKD1, ESF1, DCPH1, INTS14, IFIT5, TMEM123, REXO2, PSMC3, RAB38, STK26, ZNF706, MYH7, MRPS34, MX2, SETMAR, CENPI, HSD17B12, CELF2
